Organism: Mus musculus (genes given as human orthologs)
Source: ChEA3 benchmark signatures
Content: genes that go up after a single transcription factor is knocked out, knocked down or overexpressed (GEO study)

Genes (167):
CPNE4, HMOX1, RHAG, XDH, SLC40A1, DENND2D, OAS2, LST1, SQLE, FOCAD, TM6SF1, USP2, PIK3IP1, FAM78A, MMP9, ALS2CL, KAT2A, MPO, APOE, TLE1, ST8SIA1, SRM, PRODH, C1QC, TMEM176B,
SLPI, GATA1, SLC4A2, LAIR1, IGFBP4, POSTN, AMPD3, REXO2, C1QB, IL18BP, ADAMDEC1, TMEM176A, KDM5D, MMACHC, CD68, ST8SIA6, PGLYRP2, THADA, TDRP, GSTK1, PPM1J, EYA2, PSAP, SCG5, CTSD,
CNN3, STC2, CALHM6, MON1A, KLF1, MOB3B, TBXA2R, C1QA, PRMT5, IL12RB1, TREML4, GRAP2, MAX, SLC26A10P, CCDC88B, LHFPL3, PDE3B, C3, UTY, EVL, UBD, NAV1, MACROD1, GPSM3, ADGRE1,
BANK1, DZIP1, GJA1, HVCN1, SIDT1, TMIGD1, EEIG1, RFLNB, IL17A, VKORC1, IGLC2, PLAC8, TFAP4, IFITM3, ACTN1, RCCD1, CD55, PDK1, SLC39A8, FCER1G, IL22, AHSP, AIF1, CPA3, TGFBR3,
PDE5A, FCGRT, CCDC102A, CSF1, SH3BGRL2, MARCO, ADAM8, CADM1, MCTP2, RELT, MRC1, USP18, ADGRE4P, CCNB1IP1, SH3BP5, TNFRSF1A, DSE, CD163, SMARCC2, CXCR6, CD5L, GBP2, MYO6, TGM2, ACTN2,
IFIT3, EMP1, CFP, FCGR3A, CACNB3, TMCC2, PDXP, MERTK, OAS3, FOXP1, TNFSF13, EEFSEC, QPCT, KLRD1, SEMA4A, PDLIM4, PLPP3, BACH2, THEMIS, IGF1, CD74, THY1, CSF1R, MARCKS, TREML2,
MPEG1, KCNJ10, NUAK2, DPH2, ACTR3B, SPIC, NIPA1, FAM221A, GPR34, TYROBP, CYP26B1, AMPD1, BCL2, DAPL1, CKB, DDX3Y, SLC30A4

Experiment: FOXP3 INDUCTION MOUSE GSE35543 CREEDSID GENE 3036 UP
